AC-98-UW57_10uM
Homo sapiens, Harmonizome dataset NIBR DRUG-seq U2OS MoA Box Gene Expression Profiles

Dose=10uM, Suplatast (Novartis, 71774)

Link: https://pubchem.ncbi.nlm.nih.gov/compound/71774
Set type: drug perturbation
Association: gene-drug perturbation associations by differential expression of gene following drug perturbation
Measurement: gene expression by RNA-seq

Increased expression (1):
BUD31
